Organism: Homo sapiens
Source: Enrichr library Gene Perturbations from GEO
Set type: genes differentially expressed after knockdown, knockout, mutation or overexpression of the named gene
Resource: http://www.ncbi.nlm.nih.gov/geo/

Up-regulated or higher (470):
NDUFC2, APP, OLFML3, TAGLN, CDIPT, RPN1, P4HB, TGFB1I1, LIF, AP2M1, S100A6, TALDO1, DBI, PSMA1, RPL13, TBCB, RGPD8, PLSCR4, UQCRQ, MME, LAMP2, CEP170, CNIH1, SH3BGRL3, ATP6V0B,
YBX1, IGFBP7, RALA, BEX3, TOMM7, ADIPOR1, ANXA4, HLA-A, GNG11, B2M, RPS19, ARL8B, HINT1, CTSA, GPX1, ATP5PD, SERPINH1, CAPRIN1, RPS5, RPS15, ABCF1, TMEM147, CDKN1A, SHC1, DAB2,
HLA-G, LRRC59, PTTG1IP, CCND1, UQCR11, PSAP, UBE2S, RPL36AL, AKR1C1, CD99, SF3B5, RPL8, RPL28, SEC61A1, LASP1, GNG5, NDUFB1, CD63, GDI1, ATOX1, PLOD3, ALDOA, ARL6IP5, ATP6V1A, GNAS,
ISCU, AKR1A1, NGRN, RRAGC, CD59, CCT3, NDUFB4, CLTA, IDH1, ARPC1B, CD151, OAZ1, CEBPB, FADS2, TMEM258, CST3, YIF1A, COX4I1, EMP3, FAM3C, TUBB3, COX6C, CUTA, HMGA1, MT1E,
NDUFS5, GTF2A2, SNX3, AP2S1, TMSB4X, COX6B1, RPS27A, SRP9, DUSP1, RTL8C, VCAN, LIPG, DKK1, SEC61G, ZYX, SEM1, TMEM126B, S100A11, RPS27L, GSTO1, SLC20A1, FDFT1, TMEM230, HSPG2, IER2,
PAM, ARPC5, IL1R1, ATP6AP2, TSPO, PFKP, TRMT112, SEC61B, GSTP1, THBS1, ATP5F1A, PSMB3, SRP14, RPS16, ARPC3, PHB2, PDIA6, CAVIN3, SPCS1, ARMCX6, ACTN4, ITGA5, RPS25, FAU, MGST3,
COX5A, AHNAK2, SELENOT, FDPS, NDUFB2, HSD17B10, RPLP1, ITM2B, NPTN, PFDN5, SOD1, RPL15, CSDE1, SEC31B, CLIC1, SGK1, COX7A2, MIF, ATP1B3, SNRPD2, GRN, ID1, PKM, SH3BP4, CYCS,
PARK7, FBLN5, RGS4, QARS, CKS2, PEA15, HSPE1, FKBP1A, NME1, FADS1, RPL36A, LOC100505584, ADAMTS1, LAPTM4B, PSMB5, DDB1, PABPC4, YWHAZ, CDC50A, DHCR24, NOP10, CAPZB, OXA1L, ATP5MF, KPNA2,
ODC1, AKR1B1, RPS9, IGFBP4, RPL29, RND3, RPL37, ETHE1, GREM1, RPS3, ARHGAP29, ANXA6, SPCS2P4, CYB5R3, TUBB4B, LTBP2, UQCRH, RPL18AP3, PTS, SLC38A2, DAD1, ACAT2, APLP2, RPL36, RPS8,
COX7C, UBA52, RAC2, ESD, HEXB, MT1H, ARHGDIA, RLIM, NDUFC1, DHCR7, EIF3CL, LOXL1, AURKAIP1, ADAM9, PLK2, TKT, HSP90AB1, SCP2, COX5B, NME1-NME2, MORF4L1, VPS26A, TSC22D1, SRGN, POLR2G,
SLC25A6, PMPCB, NEK7, SEC31A, ATP6V0C, SCD, TXNDC9, TXNRD1, MYDGF, NDUFS3, ATP6V1F, CAST, APEX1, ATP6V1E1, PAPSS1, CD81, HMGN1, S100A4, HEBP1, UQCR10, HSPB1, TMEM158, C1S, MSMO1, TUBA1A,
CAPNS1, RPS27, HLA-C, UCHL1, SQSTM1, TOMM6, FLNA, FAM114A1, IGF2R, FIS1, DPYSL2, CEMIP, HMGA2, ATP6V1G1, IFITM3, LIPA, TRAM2, HSPA8, SERPINE2, CNN3, LTBP1, NCOA4, BLCAP, ISG15, ATP5F1E,
ARF4, MXRA8, CIAO2B, COL4A2, HLA-B, CCN1, AKR1C2, EPAS1, MXRA7, COX6A1, TBCA, FTL, COMMD8, NOMO2, IFITM1, LRP10, APMAP, CSRP1, HIF1A, AHNAK, MAGED1, MSN, LPXN, RHOC, ANXA11,
TAX1BP3, EIF3L, HK1, SULF1, BAG3, WDR83OS, ANXA2P2, RHOA, GOT2, TFG, NPC2, TMX1, NBPF15, CAVIN1, EEF2, HAPLN1, QSOX1, PCOLCE, ARCN1, DDAH1, PALM2AKAP2, COL6A2, MT1F, DYNLT3, ATP6V1B2,
NT5E, IGFBP6, MMP1, GPNMB, RNH1, ORMDL2, DDX5, SRPX, RPL11, EFEMP2, FST, FTH1, WDR1, TCEAL9, MAP1LC3B, PDCD6IP, MZT2A, QDPR, ANXA5, CD9, HSD17B12, ATP6V0D1, FTH1P5, FHL2, PCDHGB3,
LIMA1, NBPF10, TM4SF1, RPS7, COXFA4, MMP2, CMTM6, KDELR3, ECM1, DYNLL1, TGFBR2, MYL9, GOLGA7, GABARAP, PMP22, ARPC1A, CTSB, LGALS3, ATP5PF, GAS6, FUT8, TMA7, RPS26, NDUFB8, CAMK2N1,
CHCHD2, LAPTM4A, CDK4, ACTN1, SPRY2, ATP5MG, JTB, CSNK2B, ATP6V0E1, VKORC1, MMP14, MFAP5, RPL26, PLAT, UBA1, LAMP1, TFPI2, FAP, CD164, LAMTOR5, CCN2, DDOST, NDUFA1, EFEMP1, RABAC1,
MPC2, NDUFA13, VAMP3, ATP6AP1, ST13, MTCH1, VAT1, UBE2E3, CSTB, HNRNPK, NNMT, MT1HL1, RPL13AP6, PEBP1, POLR2L, FABP5, TPM2, KCTD12, TRIOBP, MYOF, TMBIM6, TNS3, ATP5MJ, CDH11, FZD6,
ATP5MC3, ARF1, EIF4A3, TM9SF2, DCTN3, NAGK, SDCBP, IFITM2, PITRM1, TCEAL4, SUMO2, TIMP1, PCBP1, YBX3, PFN1, EIF3K, RPL34, NDUFV2, DYNLRB1, COX8A

Down-regulated or lower (130):
RPS17, GAPDH, TUBA1B, PDGFC, SPOCK1, NREP, EEF1B2, COL1A1, CFL1, RPS15A, CXCL8, PTGS2, LDHA, REXO2, CXCL6, RPL41, RPS4X, RPL12, RPL23A, UBB, RPL24, FSTL1, ACTB, CXCL5, RPS24,
COL3A1, COL1A2, DDX21, PPIA, CXCL2, LGALS1, TFRC, TUBA1C, STC2, TARS1, RPL37A, NFKBIA, RPL7A, HMGB1, PABPC1, KIF5B, CCL2, RPS3A, RPSA, VIM, PSAT1, PTMAP5, CXCL1, IL6, RPL3,
ACTG1, AMIGO2, RPS13, RPL13A, CDH2, HNRNPA1, STRAP, TRIB3, UGP2, DDIT4, EEF1A1, ASNS, UBC, EIF3H, LRRC17, SLC7A5, TPT1, LOC100507328, TNFAIP6, RPL27A, RPL23, PGK1, FN1, SLC39A14, SCRG1,
RPS2, IL1B, RPS18, DARS1, CKAP4, MTHFD2, CXCL3, SERPINE1, CNOT7, RPS11, CALM2, ATF4, RPL17, IER3, RPL27, C6orf62, RPL5, DSTN, TMSB10, PSMA6, MT2A, SLC25A5, RPL4, YWHAE, RPL38,
IL1A, ENO1, MYL12B, TSPAN13, DEK, ANXA2, HNRNPA1P10, CCT5, RPS23, HSPD1, PGAM1, RPL39, TENT5A, TPM1, SPCS3, RPLP0, ENC1, MLLT11, NACA, S100A10, PXDN, IARS1, RPL7, HUWE1, ANP32B,
STXBP3, PTTG1, TGFBI, EIF5A, RPL32

Gene list: ADRB1 Beta-1 receptor blocker (NEBIVOLOL) human GSE3356 sample 2279
Study: GSE3356
